Organism: Homo sapiens
Source: Harmonizome dataset LINCS L1000 CMAP Chemical Perturbation Consensus Signatures
Set type: small molecule perturbation
Association: gene-small molecule associations by differential expression of gene following small molecule perturbation
Measurement: gene expression by L1000 assay

Increased expression (1):
- SSBP2 (single stranded DNA binding protein 2)

Decreased expression (1):
- CHN1 (chimerin 1)

Gene list: chlorobenzene
The simplest member of the class of monochlorobenzenes, that is benzene in which a single hydrogen has been substituted by a chlorine. (Chemical Entities of Biological Interest Ontology, CHEBI_28097)
